# CPC012 SKB 24H-vorinostat-10.0

Organism: Homo sapiens
Source: Enrichr library LINCS L1000 Chem Pert
Set type: genes differentially expressed after treatment with a drug or compound
Resource: https://clue.io/

Up-regulated or higher (57):
ITGA2B RIPOR1 AKAP17A EFNB3 C2orf72 DNPH1 CARMIL1 ZNF91 DPY19L2P2 MAPKBP1 CDC25A ANGPTL2 PAICS C1QA GHR CCND2 AGFG1 MIF TAF1A MAP2K2 ITCH ACSM1 CCR1 EPS8L1 WASHC3
GAPDH IQGAP1 KNOP1 TAF5 C6orf62 MAP3K4 C14orf93 DEXI PTK2B IGHM APOE DTL C1QB INTS9 NAXD GINS3 CCL18 ZNF821 ZNF862 ANXA7 CTAGE11P MELK C6orf120 SLC35F6 KIT
ENOSF1 AKAP10 TMEM230 ZNF83 BCAR3 STUM ARL4C

Down-regulated or lower (59):
- ABAT (4-aminobutyrate aminotransferase)
- AGAP2 (ArfGAP with GTPase domain, ankyrin repeat and PH domain 2)
- AKR1A1 (aldo-keto reductase family 1 member A1)
- AKR1C1 (aldo-keto reductase family 1 member C1)
- AKT3 (AKT serine/threonine kinase 3)
- ALX3 (ALX homeobox 3)
- ANK2 (ankyrin 2)
- ARID1A (AT-rich interaction domain 1A)
- ASAP3 (ArfGAP with SH3 domain, ankyrin repeat and PH domain 3)
- ASGR1 (asialoglycoprotein receptor 1)
- ASMT (acetylserotonin O-methyltransferase)
- AURKA (aurora kinase A)
- BABAM2 (BRISC and BRCA1 A complex member 2)
- BAZ2A (bromodomain adjacent to zinc finger domain 2A)
- BCR (BCR activator of RhoGEF and GTPase)
- BCS1L (BCS1 ubiquinol-cytochrome c reductase complex chaperone)
- BMP3 (bone morphogenetic protein 3)
- BOP1 (BOP1 ribosomal biogenesis factor)
- CASP10 (caspase 10)
- CD24 (CD24 molecule)
- CDC14B (cell division cycle 14B)
- CDC45 (cell division cycle 45)
- CDH6 (cadherin 6)
- CLDN7 (claudin 7)
- CYSLTR2 (cysteinyl leukotriene receptor 2)
- DENR (density regulated re-initiation and release factor)
- DGCR6L (DiGeorge syndrome critical region gene 6 like)
- DHRS2 (dehydrogenase/reductase 2)
- DICER1 (dicer 1, ribonuclease III)
- DNAH9 (dynein axonemal heavy chain 9)
- DOCK6 (dedicator of cytokinesis 6)
- GAPDH (glyceraldehyde-3-phosphate dehydrogenase)
- GLP2R (glucagon like peptide 2 receptor)
- GM2A (ganglioside GM2 activator)
- HDGFL3 (HDGF like 3)
- HSPA13 (heat shock protein family A (Hsp70) member 13)
- IFNA14 (interferon alpha 14)
- ISG20 (interferon stimulated exonuclease gene 20)
- KLK13 (kallikrein related peptidase 13)
- KNL1 (kinetochore scaffold 1)
- MNAT1 (MNAT1 component of CDK activating kinase)
- MOG (myelin oligodendrocyte glycoprotein)
- MVB12B (multivesicular body subunit 12B)
- NCKAP1 (NCK associated protein 1)
- NOSIP (nitric oxide synthase interacting protein)
- NRCAM (neuronal cell adhesion molecule)
- NRF1 (nuclear respiratory factor 1)
- NTRK2 (neurotrophic receptor tyrosine kinase 2)
- P2RY13 (purinergic receptor P2Y13)
- PLXNA1 (plexin A1)
- PPP1R14B (protein phosphatase 1 regulatory inhibitor subunit 14B)
- SH3BP5 (SH3 domain binding protein 5)
- SHB (SH2 domain containing adaptor protein B)
- SNTB2 (syntrophin beta 2)
- SOX11 (SRY-box transcription factor 11)
- TAPBPL (TAP binding protein like)
- TCF12 (transcription factor 12)
- TCF3 (transcription factor 3)
- TRMT5 (tRNA methyltransferase 5)
